# CPC019 MCF7 6H-BRD-K71303366-10.0

Organism: Homo sapiens
Source: Enrichr library LINCS L1000 Chem Pert
Set type: genes differentially expressed after treatment with a drug or compound
Resource: https://clue.io/

Up-regulated or higher (85):
- ITGB4 (integrin subunit beta 4)
- LIMCH1 (LIM and calponin homology domains 1)
- DHX9 (DExH-box helicase 9)
- APAF1 (apoptotic peptidase activating factor 1)
- DSP (desmoplakin)
- CLU (clusterin)
- KAT8 (lysine acetyltransferase 8)
- COLGALT2 (collagen beta(1-O)galactosyltransferase 2)
- EIF4B (eukaryotic translation initiation factor 4B)
- ADH5 (alcohol dehydrogenase 5 (class III), chi polypeptide)
- PGGHG (protein-glucosylgalactosylhydroxylysine glucosidase)
- HSD17B11 (hydroxysteroid 17-beta dehydrogenase 11)
- DNAJC9 (DnaJ heat shock protein family (Hsp40) member C9)
- ARMC8 (armadillo repeat containing 8)
- PKP3 (plakophilin 3)
- ELK4 (ETS transcription factor ELK4)
- ADSL (adenylosuccinate lyase)
- NR2F6 (nuclear receptor subfamily 2 group F member 6)
- AKR1C3 (aldo-keto reductase family 1 member C3)
- XK (X-linked Kx blood group antigen, Kell and VPS13A binding protein)
- DPM2 (dolichyl-phosphate mannosyltransferase subunit 2, regulatory)
- CARMIL1 (capping protein regulator and myosin 1 linker 1)
- ARL3 (ARF like GTPase 3)
- ANGPT2 (angiopoietin 2)
- BCR (BCR activator of RhoGEF and GTPase)
- ATP6V0A1 (ATPase H+ transporting V0 subunit a1)
- FERMT2 (FERM domain containing kindlin 2)
- IGF1R (insulin like growth factor 1 receptor)
- RREB1 (ras responsive element binding protein 1)
- TRIM13 (tripartite motif containing 13)
- CEP68 (centrosomal protein 68)
- CMAS (cytidine monophosphate N-acetylneuraminic acid synthetase)
- GAPDH (glyceraldehyde-3-phosphate dehydrogenase)
- BRD3OS (BRD3 opposite strand)
- ARID4B (AT-rich interaction domain 4B)
- ADCYAP1 (adenylate cyclase activating polypeptide 1)
- EPN2 (epsin 2)
- ADCY9 (adenylate cyclase 9)
- RNF34 (ring finger protein 34)
- BBX (BBX high mobility group box domain containing)
- LDLRAP1 (low density lipoprotein receptor adaptor protein 1)
- POU3F2 (POU class 3 homeobox 2)
- CDC14B (cell division cycle 14B)
- OPRM1 (opioid receptor mu 1)
- ALPG (alkaline phosphatase, germ cell)
- CENPC (centromere protein C)
- LAMB4 (laminin subunit beta 4)
- SLC26A1 (solute carrier family 26 member 1)
- KDM4C (lysine demethylase 4C)
- PRKAR1B (protein kinase cAMP-dependent type I regulatory subunit beta)
- CCL19 (C-C motif chemokine ligand 19)
- ENSA (endosulfine alpha)
- CCDC144A (coiled-coil domain containing 144A)
- COCH (cochlin)
- COQ8A (coenzyme Q8A)
- GYS1 (glycogen synthase 1)
- PLEKHH3 (pleckstrin homology, MyTH4 and FERM domain containing H3)
- IGHM (immunoglobulin heavy constant mu)
- COPZ2 (coat protein complex I subunit zeta 2)
- DNTTIP2 (deoxynucleotidyltransferase terminal interacting protein 2)
- IDUA (alpha-L-iduronidase)
- NR3C1 (nuclear receptor subfamily 3 group C member 1)
- C5 (complement C5)
- ATP6V0C (ATPase H+ transporting V0 subunit c)
- GTPBP8 (GTP binding protein 8)
- IFI44L (interferon induced protein 44 like)
- GAR1 (GAR1 ribonucleoprotein)
- KDSR (3-ketodihydrosphingosine reductase)
- LILRA6 (leukocyte immunoglobulin like receptor A6)
- FAM53B (family with sequence similarity 53 member B)
- KCNK10 (potassium two pore domain channel subfamily K member 10)
- FDPS (farnesyl diphosphate synthase)
- INVS (inversin)
- AAK1 (AP2 associated kinase 1)
- IDS (iduronate 2-sulfatase)
- CFH (complement factor H)
- BUB1 (BUB1 mitotic checkpoint serine/threonine kinase)
- NR2E3 (nuclear receptor subfamily 2 group E member 3)
- PLS1 (plastin 1)
- PTK2B (protein tyrosine kinase 2 beta)
- CAPRIN1 (cell cycle associated protein 1)
- AKAP13 (A-kinase anchoring protein 13)
- ABR (ABR activator of RhoGEF and GTPase)
- GRN (granulin precursor)
- CD24 (CD24 molecule)

Down-regulated or lower (44):
ALDH3A1, ARHGEF10, ARSD, ASAP2, ASGR1, ATP2B2, CAPG, CASC3, CASP6, CBL, CEP164, CREBBP, DDX4, ENDOU, ENOPH1, GULP1, HEG1, HEMK1, INPP5D, ITIH4, KCNJ12, LMX1B, LPGAT1, NOSIP, NPAT,
NPEPL1, PAQR5, PAXBP1, PDE4DIP, PKLR, PPP1R17, PRX, QTGAL, RAB31, REEP4, RPA1, RREB1, SPEN, STX4, TCF12, TES, TLE1, TUBB6, URI1
